Gene set: CPC014 MCF7 6H-BRD-K51998148-10.0
Species: Homo sapiens
Database: Enrichr library LINCS L1000 Chem Pert
Set type: genes differentially expressed after treatment with a drug or compound
Resource: https://clue.io/

Up-regulated or higher (10):
- DHRS12 (dehydrogenase/reductase 12)
- PLS1 (plastin 1)
- IMPG1 (interphotoreceptor matrix proteoglycan 1)
- LARP1 (La ribonucleoprotein 1, translational regulator)
- CCL5 (C-C motif chemokine ligand 5)
- GAPDH (glyceraldehyde-3-phosphate dehydrogenase)
- GAR1 (GAR1 ribonucleoprotein)
- CCDC144A (coiled-coil domain containing 144A)
- C6orf62 (chromosome 6 open reading frame 62)
- APEH (acylaminoacyl-peptide hydrolase)

Down-regulated or lower (6):
- CYLD (CYLD lysine 63 deubiquitinase)
- GNB1 (G protein subunit beta 1)
- ITCH (itchy E3 ubiquitin protein ligase)
- LMO4 (LIM domain only 4)
- NFKBIE (NFKB inhibitor epsilon)
- RAI14 (retinoic acid induced 14)
